Organism: Homo sapiens
Source: CM4AI KOLF21J CRISPRi Gene Perturbation Atlas, Harmonizome

Up-regulated genes (237):
ASB11, GNG2, SGCA, NBEAL1, TTR, BCO1, PDIA2, SHFL, KCNC2, C22orf31, HNF1B, CDX2, MGAT4D, CNTFR, DDN, GAREM1, H4C15, MSMP, ATP6V0D2, STRC, CCDC198, SEPTIN12, CD34, SGPP1, NR2F2,
GGN, MAP3K7CL, HTR6, SAA4, GRB2, AURKA, H1-5, CPZ, ST6GALNAC2, FOXI2, WFDC5, DPP10, TPSD1, PITPNB, CPSF3, SFXN3, SLFN11, TMEM255A, SHISAL2A, CCDC159, GOLGA7B, SNAI2, PRR29, H1-6, TNFSF4,
GP1BB, TMEM271, CENPV, PTGER2, CCN5, RSPH10B, ROBO2, ERVV-1, HGD, TLR2, DEK, HTRA3, NTS, ZNF544, UBA7, ARMH2, SULT1C3, AIPL1, TAL1, GALNT5, CFC1, MS4A7, SHISA8, MAMSTR, RARB,
BLOC1S1, COX7A2, APAF1, NTMT2, KMT2A, FNDC8, PDZD9, TBC1D10C, CD70, ZNF556, SAMD7, MEIKIN, TAS1R1, RHCG, EPHX3, CHRM1, C7, DCST1, RSAD2, RNF227, SOX7, OTC, ANP32B, KLF4, OSBPL2,
DOK5, ZNF705B, QTRT1, CARMIL3, KISS1, SOX5, UNC93A, ZNF268, MYOM3, FFAR4, CIBAR2, DENND5A, LETM2, CD79A, PDK4, ACO2, MS4A12, HBM, FER, IMP3, MEGF10, MCM5, CSAG2, PDE7B, TRPC7,
INTS14, OR52N1, LAMTOR1, TCF15, PRR22, LGALS2, C1orf162, DPH7, CPSF4L, FOXN4, FAM237B, ZNF428, PRDM7, IL5, CXorf65, CNR2, OLFM4, ZNF835, ANKRD6, LHX6, PCDHB1, NBPF8, HCRTR1, PCLAF, TRIM29,
SLC37A2, DYNAP, KCNN4, SLC22A10, DCN, DRC5, PIM1, PRDX6, PROX2, SERPINE3, HNF4A, TGM5, LGI1, IFT20, HBA1, S1PR1, TMOD4, HTR1B, ISL1, CD244, OPLAH, PRSS12, S100A14, HAO2, EFCAB3,
GALR2, LPA, CARD16, SLC36A3, FCMR, SLC36A2, SP100, TBC1D26, NUTM2B, OR2A1, NPIPB7, RGPD3, CCDC24, GADL1, GRIN1, ARX, CD300LF, CROCC2, RHOXF2, MRPL50, LGALS4, DLK1, SLC22A13, MSX2, NDUFAF5,
LYLDT1, PRR18, KRT83, PAPOLB, COX7B2, KRTAP5-2, EDEM3, FAM228A, DMBX1, KLHL6, CD300C, S100A5, CLCNKA, FBXL8, GCH1, SHOX2, TMEM131, PLA2G5, PRR20G, SPDYC, TOB1, CFAP157, C8orf58, PLCH2, IFT22,
TMEM132C, FLRT3, TAGAP, ABCC3, NALF1, OR5A1, PLG, GBP6, PLPP4, PRSS36, CXCR6, TFF2

Silenced gene: PARP15
